Organism: Homo sapiens
Source: Enrichr library LINCS L1000 Chem Pert
Set type: genes differentially expressed after treatment with a drug or compound
Resource: https://clue.io/

Up-regulated or higher (173):
ARHGAP35, IFT81, SSTR3, ELF5, DTNA, GRN, EGR4, CTRB2, SPN, RGS5, MTMR7, ZWINT, ZNF287, HNF4G, CCL17, SLC3A2, BTN2A2, AMZ2, GPR22, DMWD, VPS28, EDEM3, FNBP1, SLC22A1, ZNF586,
RPL18, IGHM, RARB, APOE, AKAP9, RFC5, UBQLN2, ZNF10, TIPARP, AACS, JPT2, AKAP8L, DSG2, TGM2, DICER1, ASRGL1, ARL6IP1, PTK2B, PRCP, RGS9, FAM149B1, PLXDC1, PWP1, SQLE, FOXC2,
CD44, LMX1B, ADCYAP1, KNL1, MAP2K2, SPACA9, HSF1, ACSL5, CEP104, CYLD, PRR15L, FAM168B, INVS, PRY, NCR3, PBX1, ZWILCH, C3AR1, SPPL2B, OXSR1, ADH5, MELK, ALDH3A2, LINC01587, DUSP4,
PLSCR2, PTPN22, LAMA1, ARHGAP33, MAB21L1, ATP6V0A1, BSDC1, RPIA, WASHC4, CAPRIN1, BTN1A1, EN1, CHAF1B, CCDC88A, BHMT, DDT, IGF2R, RFPL2, HTATSF1, CCL25, PTPRF, COL2A1, COPZ1, SH3BP5, SRGN,
PLXNA1, RNF34, HEMK1, SDC1, DSN1, KHK, IL27RA, CHD5, GTF2E2, SMYD3, NREP, HUNK, C11orf71, HAVCR1, BTBD3, C5, AP2S1, DTL, CDKN2D, CHRNG, ELAC2, RNASEH2A, GTF2H4, KLHL21, LONP2,
ABCC6, GRK6, GDI2, ERC2, UTP25, PROM1, CDC45, BBX, HSBP1, OR10H2, MEIS3P1, HNRNPA3, IL17RC, BSPRY, CLCNKB, HSPH1, EDA2R, PMEPA1, CCDC59, LDLRAP1, SLC30A10, SOD2, B9D2, SLC29A1, DDX28,
NSDHL, DLGAP4, PTPN21, AURKA, HSP90B1, AGER, SIKE1, CASP5, ABHD6, SPINK2, RFX1, KCNH2, JUN, ATP8B2, DMAC2, FHL2, ALDH4A1, ST3GAL6, ESR1, REG1CP, HINT1, PKP3, TRAPPC13

Down-regulated or lower (124):
ADK, AGK, AHCYL2, AICDA, AIF1, ALDH3B1, ALDOC, APBA2, APOBEC3G, ARAP2, ARID5B, ARPC3, ASAP3, ASGR2, ATP2C1, ATP9A, AURKB, B4GALT4, BABAM2, BBS10, BPIFA1, BRCA2, BRD4, BUB1, C14orf93,
C1orf54, CACNA1I, CAPN3, CCDC33, CCDC40, CCL18, CD3G, CD4, CDC25B, CEBPE, CHD3, CLEC4M, COL19A1, COPB2, CORT, COX7A2L, CR2, CREBBP, CRYAB, CRYZ, CTAGE11P, CTDSP2, CTSD, CTTN, CUL4A,
CUL9, CYFIP2, CYLD, DAG1, DBP, DBT, DCAF8, DCP1A, DENR, DIPK2B, DLAT, DNAJB1, DOT1L, DSP, DYRK1B, EFCAB14, ELK4, EPOR, EPX, ERG28, ERN1, EVC, EVX1, EXOC2, FAM114A2,
FAM149A, FAM182B, FCER2, FERMT2, FFAR2, FXR1, GABBR2, GABPB1, GALR3, GFPT1, GNPAT, GPATCH8, GPER1, GPR88, GPRC5D, HAND2, HDLBP, HOXD10, HPN, HSD17B12, INF2, ING1, ITPR1, JMJD6, KRT8P12,
LBR, LGI1, MAP4K4, MEF2C, MIR9-1HG, NOP14-AS1, NPR1, PIK3C3, POP4, PUM2, RAC2, RAI14, RLBP1, SESN1, SLC35F2, SORBS3, SPAG7, SYNE2, TBC1D31, TMCO1, TMEM230, TMEM97, USP14, ZNF451

Gene set: CPC012 MCF7 24H-BRD-K56653679-10.0
